Organism: Mus musculus
Source: Enrichr library SysMyo Muscle Gene Sets
Set type: genes differentially expressed in disease samples or models against controls
Resource: http://sys-myo.rhcloud.com/

Up-regulated or higher (114):
2310002L09Rik, Abcc9, Acadm, Acsl1, Actc1, Actn2, Adprhl1, Agtr1a, Ankrd1, Antxr2, Apobec2, Art1, Art3, Asb11, Asb14, Asb2, Asb5, Aspn, Bgn, C3, Cav3, Cavin2, Cavin4, Ces1d, Ckm,
Ckmt2, Clic5, Cmya5, Corin, Cox6a2, Cox7a1, Crip1, Cryab, Csrp3, Decr1, Des, Dhrs7c, Dpt, Ech1, Ehd4, Eno3, Fabp4, Fblim1, Fitm1, Gata6, Gm11716, Hadh, Hjv, Hk2, Hrc,
Hspb6, Hspb7, Idh2, Il10rb, Irx3, Itgb1bp2, Klhl41, Ldb3, Lmod2, Lmod3, Lpl, Lrrc2, Lrrc39, Lrtm1, Lum, Lyz2, Macrod1, Mb, Mlf1, Mybpc3, Myh6, Myl2, Myl3, Myom2, Myot,
Myoz2, Ndufv3, Nnt, Nppa, Nppb, Obscn, Ogn, Perm1, Plet1os, Plin5, Pln, Popdc2, Rbpms, Rpl3l, S100a1, Cd36, Serpinb6b, Sgca, Sgcg, Sh3bgr, Slc2a4, Smpx, Srl, Suclg2, Svil,
Tcf21, Tecrl, Tgm2, Tmem182, Tmod4, Tnni3, Tnnt2, Trdn, Trim63, Ttn, Txlnb, Unc45b, Ybx3, Yipf7

Gene list: MGS1343 Murine male age10to12w heart v brain GSE9954
Study: GSE9954
